Organism: Homo sapiens
Source: Enrichr library LINCS L1000 Chem Pert
Set type: genes differentially expressed after treatment with a drug or compound
Resource: https://clue.io/

Up-regulated or higher (53):
- ESR1 (estrogen receptor 1)
- GPR137B (G protein-coupled receptor 137B)
- CST3 (cystatin C)
- CYB5R1 (cytochrome b5 reductase 1)
- PLTP (phospholipid transfer protein)
- GALNT7 (polypeptide N-acetylgalactosaminyltransferase 7)
- TYROBP (transmembrane immune signaling adaptor TYROBP)
- ADAMTS1 (ADAM metallopeptidase with thrombospondin type 1 motif 1)
- LOC100272216
- ITM2A (integral membrane protein 2A)
- STOM (stomatin)
- SMPDL3A (sphingomyelin phosphodiesterase acid like 3A)
- KLHDC2 (kelch domain containing 2)
- IL18 (interleukin 18)
- MAFF (MAF bZIP transcription factor F)
- AGR2 (anterior gradient 2, protein disulphide isomerase family member)
- ARID5B (AT-rich interaction domain 5B)
- RAP1GAP (RAP1 GTPase activating protein)
- ADIRF (adipogenesis regulatory factor)
- DDX42 (DEAD-box helicase 42)
- MLPH (melanophilin)
- CEACAM6 (CEA cell adhesion molecule 6)
- COMT (catechol-O-methyltransferase)
- CAPG (capping actin protein, gelsolin like)
- MVP (major vault protein)
- DRAM1 (DNA damage regulated autophagy modulator 1)
- ABCG1 (ATP binding cassette subfamily G member 1)
- ADRB2 (adrenoceptor beta 2)
- IER3 (immediate early response 3)
- SPDEF (SAM pointed domain containing ETS transcription factor)
- CAMK2N1 (calcium/calmodulin dependent protein kinase II inhibitor 1)
- PRKCH (protein kinase C eta)
- SLC67A1 (solute carrier family 67 member 1)
- CANT1 (calcium activated nucleotidase 1)
- CD55 (CD55 molecule (Cromer blood group))
- ATP2B4 (ATPase plasma membrane Ca2+ transporting 4)
- CFD (complement factor D)
- PALLD (palladin, cytoskeletal associated protein)
- AHNAK (AHNAK nucleoprotein)
- TSPAN4 (tetraspanin 4)
- KAT6B (lysine acetyltransferase 6B)
- CLU (clusterin)
- TRPM4 (transient receptor potential cation channel subfamily M member 4)
- MGLL (monoglyceride lipase)
- FBLN1 (fibulin 1)
- C1QB (complement C1q B chain)
- ASMTL (acetylserotonin O-methyltransferase like)
- GALNT6 (polypeptide N-acetylgalactosaminyltransferase 6)
- TCN1 (transcobalamin 1)
- AQP1 (aquaporin 1 (Colton blood group))
- WWP1 (WW domain containing E3 ubiquitin protein ligase 1)
- BCL2L1 (BCL2 like 1)
- S100P (S100 calcium binding protein P)

Down-regulated or lower (85):
- ANP32E (acidic nuclear phosphoprotein 32 family member E)
- APOBEC3B (apolipoprotein B mRNA editing enzyme catalytic subunit 3B)
- ASPM (assembly factor for spindle microtubules)
- ATAD2 (ATPase family AAA domain containing 2)
- AURKA (aurora kinase A)
- AURKB (aurora kinase B)
- BEX1 (brain expressed X-linked 1)
- BIRC5 (baculoviral IAP repeat containing 5)
- BUB1 (BUB1 mitotic checkpoint serine/threonine kinase)
- CA2 (carbonic anhydrase 2)
- CCNA2 (cyclin A2)
- CCNB1 (cyclin B1)
- CCNB2 (cyclin B2)
- CD24 (CD24 molecule)
- CDC20 (cell division cycle 20)
- CDCA3 (cell division cycle associated 3)
- CDCA8 (cell division cycle associated 8)
- CDK1 (cyclin dependent kinase 1)
- CDKN3 (cyclin dependent kinase inhibitor 3)
- CENPA (centromere protein A)
- CENPF (centromere protein F)
- CEP55 (centrosomal protein 55)
- CIT (citron rho-interacting serine/threonine kinase)
- CKS2 (CDC28 protein kinase regulatory subunit 2)
- COTL1 (coactosin like F-actin binding protein 1)
- CXCL14 (C-X-C motif chemokine ligand 14)
- CXCL8 (C-X-C motif chemokine ligand 8)
- DLGAP5 (DLG associated protein 5)
- FOXM1 (forkhead box M1)
- FRZB (frizzled related protein)
- GABRP (gamma-aminobutyric acid type A receptor subunit pi)
- GAL (galanin and GMAP prepropeptide)
- GNAS (GNAS complex locus)
- GPM6B (glycoprotein M6B)
- GRIA2 (glutamate ionotropic receptor AMPA type subunit 2)
- GTSE1 (G2 and S-phase expressed 1)
- HACD3 (3-hydroxyacyl-CoA dehydratase 3)
- HMGB2 (high mobility group box 2)
- HMGN2 (high mobility group nucleosomal binding domain 2)
- HMMR (hyaluronan mediated motility receptor)
- IFIT1 (interferon induced protein with tetratricopeptide repeats 1)
- IGL (immunoglobulin lambda locus)
- KCNJ16 (potassium inwardly rectifying channel subfamily J member 16)
- KIF18B (kinesin family member 18B)
- KIF20A (kinesin family member 20A)
- KIF4A (kinesin family member 4A)
- KPNA2 (karyopherin subunit alpha 2)
- LAGE3 (L antigen family member 3)
- LBR (lamin B receptor)
- LMNB1 (lamin B1)
- MELK (maternal embryonic leucine zipper kinase)
- MKI67 (marker of proliferation Ki-67)
- MMP7 (matrix metallopeptidase 7)
- MYBL1 (MYB proto-oncogene like 1)
- MYBL2 (MYB proto-oncogene like 2)
- NCAPH (non-SMC condensin I complex subunit H)
- NEK2 (NIMA related kinase 2)
- NPTX2 (neuronal pentraxin 2)
- NUSAP1 (nucleolar and spindle associated protein 1)
- PBK (PDZ binding kinase)
- PEG10 (paternally expressed 10)
- PIMREG (PICALM interacting mitotic regulator)
- PLK1 (polo like kinase 1)
- POSTN (periostin)
- PRC1 (protein regulator of cytokinesis 1)
- PRPS1 (phosphoribosyl pyrophosphate synthetase 1)
- PTTG1 (PTTG1 regulator of sister chromatid separation, securin)
- RCAN2 (regulator of calcineurin 2)
- RGS4 (regulator of G protein signaling 4)
- RRM2 (ribonucleotide reductase regulatory subunit M2)
- S100A2 (S100 calcium binding protein A2)
- SERPINA1 (serpin family A member 1)
- SLC16A1 (solute carrier family 16 member 1)
- SLC16A3 (solute carrier family 16 member 3)
- SMC4 (structural maintenance of chromosomes 4)
- SPAG5 (sperm associated antigen 5)
- TACC3 (transforming acidic coiled-coil containing protein 3)
- TMEM158 (transmembrane protein 158)
- TMPO (thymopoietin)
- TPX2 (TPX2 microtubule nucleation factor)
- TRMT5 (tRNA methyltransferase 5)
- UBE2C (ubiquitin conjugating enzyme E2 C)
- UBE2S (ubiquitin conjugating enzyme E2 S)
- VLDLR (very low density lipoprotein receptor)
- YKT6 (YKT6 vesicular SNARE protein)

Gene list: LJP006 SKBR3 24H-PI-103-0.12
